Organism: Homo sapiens
Source: Harmonizome dataset CM4AI KOLF21J CRISPRi Gene Perturbation Atlas
Set type: gene perturbation
Association: gene-gene perturbation associations by differential expression of gene A following perturbation of gene B
Measurement: gene expression by RNA-seq

Increased expression (265):
ITPRID1, LRRC61, DBH, CCL5, CD8B, NAT16, DNAJB13, CBX8, FIBIN, PCDHGA2, KLK14, NUDT18, F2, DUSP8, VCX3A, ADGRG1, DNAI1, SPMIP11, FGD2, SH2D6, BATF, ASPA, OCSTAMP, TMEM40, KCNA1,
TTLL10, SLCO2B1, KLHL33, USP26, MAGEB16, IGFL3, HCRTR1, PCDHB6, PCDHB9, PEAR1, OR10A6, PCDHAC2, MAP3K7CL, ASB15, CD6, RLBP1, C10orf105, ELAVL4, DNMT3B, CNR2, SLC22A11, P2RY2, TAS2R5, PLVAP, HRH4,
GJB5, KCNJ8, BMP8B, GNAT3, KCNE4, CELA1, FABP12, ZNF658, CX3CR1, TCP11, B3GNT9, CLEC14A, CPLX4, FMOD, BIRC3, FETUB, SLC30A2, ADH1A, NOS1AP, GPR26, MYCT1, TRIM73, REN, SLC39A2, C11orf87,
ASGR2, FPR1, TMEM275, SPATS1, CES4A, GIPC3, TMOD4, DDC, YIPF7, LTB4R2, C2orf72, VN1R2, TMEM271, TCIM, LORICRIN, SPMIP9, CIMIP1, CIMIP7, FAM240A, LY6S-AS1, SPAAR, GLYATL1B, DNAAF6, CCDC190, CALHM5,
GOLGA8K, STX11, MYOC, KLRF1, PODXL, ZNF835, TMEM235, OR52D1, CD79A, CKM, HPR, AMBP, CDKN2C, GOLGA8J, TMEM119, PROX2, RIIAD1, FOXC1, TTR, DOK2, FCMR, LY6H, LY6K, TBX10, PCDHGC4,
IRF4, OR56B1, CMTM5, ZNF132, AKR1B15, GPR61, NIM1K, RBMXL2, TCEA3, LCNL1, CEBPE, GNG8, CEACAM16, WBP2NL, ACTR3C, CMPK2, CARNS1, EPX, ECM1, KMO, ACSM5, PDCD1, CSTA, CTAGE15, IL9R,
CCL15, LYL1, IL1A, GRIN3B, SST, IGF2, ASTL, LENEP, CDH10, LAIR1, KLHL1, ARR3, S100Z, CPSF4L, ANKRD61, GLOD5, MAP3K19, OLFML1, ADAM2, CALR3, DND1, ASCL5, RNASE9, DHRS9, IL22RA1,
BPIFC, TGM4, ANGPTL3, EBI3, GPR179, NEUROD2, NR2F2, AMIGO3, CD27, CCDC89, LDHC, AIPL1, KIAA1755, THEMIS, LRRC31, PRAP1, OR56A5, HMX3, TSKS, CYTIP, VILL, PHOSPHO1, CUBN, ATRX, MED27,
SLC37A3, ZNF10, TLL1, EIF4EBP3, UBE2W, RAP2C, SPIN1, SETD9, ASMTL, UQCRC1, HMGA1, BMPER, ATP10D, HCST, GCKR, SSC4D, HSP90AB1, SLC25A36, WDR73, MEGF9, JARID2, SCARA5, SLC39A14, CTRL, TMEM204,
C12orf42, ANKFN1, VEGFD, TTC16, PATL1, SPARC, ATP1B2, WWOX, SPG7, ITGBL1, CAMLG, RACK1, TGOLN2, EIF2S2, RAD51AP1, TRMT5, ZSCAN5A, TOM1L2, SLC1A5, HERC5, MAPK8IP3, HPCAL1, EFCAB5, LDHAL6A, PTMA,
OARD1, FTL, LRP6, MTHFD2, GPATCH2L, CD24, LDHB, WDPCP, TASOR2, SHANK2, PPEF1, MTRR, FRMD8, DACT3, ZNF273

Decreased expression (118):
C3orf70, POLR2J2, CC2D2B, PTGDS, SHISA7, PPP1R9B, LOC124903233, SCN3B, AZIN2, NR1I2, SGK2, RBKS, PCP4L1, PPP1R3C, LANCL3, TRPV2, GUCY2D, MEP1B, NKX3-1, MYB, CHRNB3, CLCF1, PANO1, DNAAF1, SLA2,
CCNI2, TMEM272, NAT2, CITED1, GPR68, ADCY4, SLC17A6, GREP1, UPK1A, NLRC4, PRM1, HIVEP1, TENT5A, DNAJB2, GRIK5, GRK4, ZBED8, MTERF3, ADGRD2, DRC10, RCC1, HTR1D, CFAP54, ZBTB44, ADGRE5,
FBP2, S1PR1, CFAP300, RTEL1, GLI1, ZNF445, IFI30, EXOSC2, GSTM2, LGR4, MFSD6, LIME1, ZNF597, UPP2, PITPNM2, FOXO3B, PLEKHA1, DCAF4L1, GLIS1, CRYL1, ZFHX4, MFSD6L, ZDBF2, LEFTY1, WDR5B,
ZNF177, PRR36, RBMXL1, PHACTR2, RUNX1T1, PDGFD, TP53INP2, TTLL7, CDX4, FAM149B1, FAM171B, FBXL6, SPART, ARHGAP22, ADAMTSL1, USP31, ALCAM, SLCO5A1, LIN28B, KDM5A, NUSAP1, FBXO7, HECW2, ZNF284, C6orf141,
WDR83, OXNAD1, MUC3A, LUC7L, ZNF571, POLR3B, PHLDB2, GPC6, CPSF3, APLP2, POLR2M, TYW3, BROX, ELK3, SLC5A3, SIRT5, RND3, MYL6B

Set: HDAC3
histone deacetylase 3. Histones play a critical role in transcriptional regulation, cell cycle progression, and developmental events. Histone acetylation/deacetylation alters chromosome structure and affects transcription factor access to DNA. The protein encoded by this gene belongs to the histone deacetylase/acuc/apha family. It has histone deacetylase activity and represses transcription when tethered to a promoter. It may participate in the regulation of transcription through its binding with the zinc-finger transcription factor YY1. This protein can also down-regulate p53 function and thus modulate cell growth and apoptosis. This gene is regarded as a potential tumor suppressor gene. [provided by RefSeq, Jul 2008] (NCBI Entrez Gene Database, 8841)
